BRD-K45435259_r(+)-sch-23390_PC3_6.0_h_10.0_um
Homo sapiens, Harmonizome dataset LINCS L1000 CMAP Signatures of Differentially Expressed Genes for Small Molecules

Set type: small molecule perturbation
Association: gene-small molecule associations by differential expression of gene following small molecule perturbation
Measurement: gene expression by L1000 assay

Increased expression (9):
- ALDOB (aldolase, fructose-bisphosphate B)
- DIPK1A (divergent protein kinase domain 1A)
- EXT1 (exostosin glycosyltransferase 1)
- IFNAR1 (interferon alpha and beta receptor subunit 1)
- LYN (LYN proto-oncogene, Src family tyrosine kinase)
- PLCB1 (phospholipase C beta 1)
- POU2AF1 (POU class 2 homeobox associating factor 1)
- RFNG (RFNG O-fucosylpeptide 3-beta-N-acetylglucosaminyltransferase)
- TFAP2C (transcription factor AP-2 gamma)

Decreased expression (1):
BST2
